Set: Talc_LS 180
Species: Homo sapiens
Database: Harmonizome dataset Tahoe Therapeutics Tahoe 100M Perturbation Atlas
Description: Talc perturbation in LS 180 cell line (Tahoe Therapeutics)
Set type: drug perturbation
Association: gene-drug perturbation associations by differential expression of gene following drug perturbation
Measurement: gene expression by RNA-seq

Increased expression (100):
- FTH1 (ferritin heavy chain 1)
- RPS2 (ribosomal protein S2)
- ANXA1 (annexin A1)
- EZR (ezrin)
- FAM13A (family with sequence similarity 13 member A)
- H1-0 (H1.0 linker histone)
- MUC6 (mucin 6, oligomeric mucus/gel-forming (gene/pseudogene))
- PTMA (prothymosin alpha)
- ANXA2 (annexin A2)
- PIGR (polymeric immunoglobulin receptor)
- DSPP (dentin sialophosphoprotein)
- FOS (Fos proto-oncogene, AP-1 transcription factor subunit)
- LMO7 (LIM domain 7)
- NPM1 (nucleophosmin 1)
- EMP1 (epithelial membrane protein 1)
- RPL12 (ribosomal protein L12)
- P4HA1 (prolyl 4-hydroxylase subunit alpha 1)
- DDIT4 (DNA damage inducible transcript 4)
- PPP2R2A (protein phosphatase 2 regulatory subunit Balpha)
- RPL18 (ribosomal protein L18)
- KLF6 (KLF transcription factor 6)
- AFF1 (ALF transcription elongation factor 1)
- PTPRR (protein tyrosine phosphatase receptor type R)
- GAREM1 (GRB2 associated regulator of MAPK1 subtype 1)
- DSG2 (desmoglein 2)
- LOC102724023 (glutamine amidotransferase class 1 domain containing 3B)
- ATF4 (activating transcription factor 4)
- NAMPT (nicotinamide phosphoribosyltransferase)
- WASF2 (WASP family member 2)
- RNF145 (ring finger protein 145)
- RPL3 (ribosomal protein L3)
- ZNF292 (zinc finger protein 292)
- RACK1 (receptor for activated C kinase 1)
- USP6NL (USP6 N-terminal like)
- PRAG1 (PEAK1 related, kinase-activating pseudokinase 1)
- NEDD9 (neural precursor cell expressed, developmentally down-regulated 9)
- ITGA6 (integrin subunit alpha 6)
- GAPDH (glyceraldehyde-3-phosphate dehydrogenase)
- GDF15 (growth differentiation factor 15)
- EREG (epiregulin)
- RPL36 (ribosomal protein L36)
- TNFRSF21 (TNF receptor superfamily member 21)
- CSDE1 (cold shock domain containing E1)
- AP2B1 (adaptor related protein complex 2 subunit beta 1)
- SERPINB5 (serpin family B member 5)
- BHLHE40 (basic helix-loop-helix family member e40)
- RORA (RAR related orphan receptor A)
- KDELR1 (KDEL endoplasmic reticulum protein retention receptor 1)
- ERRFI1 (ERBB receptor feedback inhibitor 1)
- KITLG (KIT ligand)
- ESYT2 (extended synaptotagmin 2)
- RPS3 (ribosomal protein S3)
- CCNY (cyclin Y)
- TGFBR2 (transforming growth factor beta receptor 2)
- FBXO32 (F-box protein 32)
- CLCN3 (Cl-/H+ antiporter 3)
- KCNK1 (potassium two pore domain channel subfamily K member 1)
- PER2 (period circadian regulator 2)
- RPL4 (ribosomal protein L4)
- MUC17 (mucin 17, cell surface associated)
- MLF1 (myeloid leukemia factor 1)
- ARHGAP21 (Rho GTPase activating protein 21)
- TPD52 (tumor protein D52)
- PUM2 (pumilio RNA binding family member 2)
- CCNL1 (cyclin L1)
- RPL6 (ribosomal protein L6)
- EXPH5 (exophilin 5)
- HELZ (helicase with zinc finger)
- SHROOM3 (shroom family member 3)
- DSCAM (DS cell adhesion molecule)
- CASZ1 (castor zinc finger 1)
- ELF3 (E74 like ETS transcription factor 3)
- PPARG (peroxisome proliferator activated receptor gamma)
- ARHGAP42 (Rho GTPase activating protein 42)
- RPL32 (ribosomal protein L32)
- YBX3 (Y-box binding protein 3)
- DERA (deoxyribose-phosphate aldolase)
- KMT2E (lysine methyltransferase 2E (inactive))
- NUP54 (nucleoporin 54)
- RHPN2 (rhophilin Rho GTPase binding protein 2)
- RPS12 (ribosomal protein S12)
- MUC13 (mucin 13, cell surface associated)
- BNIP3L (BCL2 interacting protein 3 like)
- ZFP36L1 (ZFP36 like 1 zinc finger CCCH-type)
- H1-4 (H1.4 linker histone, cluster member)
- RSRC2 (arginine and serine rich coiled-coil 2)
- MKNK2 (MAPK interacting serine/threonine kinase 2)
- GATA6 (GATA binding protein 6)
- UGCG (UDP-glucose ceramide glucosyltransferase)
- FHIP1A (FHF complex subunit HOOK interacting protein 1A)
- TRIB1 (tribbles pseudokinase 1)
- LGR4 (leucine rich repeat containing G protein-coupled receptor 4)
- ATF3 (activating transcription factor 3)
- FOSB (FosB proto-oncogene, AP-1 transcription factor subunit)
- MACF1 (microtubule actin crosslinking factor 1)
- LGALS4 (galectin 4)
- PPP1CB (protein phosphatase 1 catalytic subunit beta)
- TAF1D (TATA-box binding protein associated factor, RNA polymerase I subunit D)
- EIF3A (eukaryotic translation initiation factor 3 subunit A)
- LRRC1 (leucine rich repeat containing 1)

Decreased expression (100):
HSP90B1, HSPA5, TPT1, TMSB10, UBC, CALR, RPL35A, GMDS, VCL, RPS27A, TPM4, HSP90AA1, PKM, AHNAK, NPSR1, AGAP1, PDIA3, PDIA4, RPS8, RPS24, ACTG1, EEF2, KRT8, PHLDA1, ALCAM,
RPL31, CD55, RPLP2, RPL23, SRRM2, VDAC1, DIAPH2, RPS13, RPL9, FHIT, POTEF, EIF4A2, FTL, POLR2A, GFPT1, CANX, MUC5AC, MAP4, TFF1, NALF1, IMMP2L, TAF15, DEK, PATJ, ERO1A,
EXT1, RPL7A, HSPA9, TPM1, GNB1, RPS25, ENO2, HM13, TBC1D22A, IER3, BTBD9, S100A6, ZBTB20, ANTXR2, CCND1, HNRNPU, HSPD1, BCAT1, RPS29, HERPUD1, SFPQ, SLC20A2, LRRFIP1, MYH9, EGFR,
RPS23, LRCH1, ENO1, PALLD, ABR, ETV6, NFAT5, GRIN2B, MYL6, FAF1, NUCB2, RPL38, ZKSCAN1, ZSWIM6, FRMD5, LDHA, ATP5F1B, KRT18, MAML3, GPRC5A, CTNNA1, P4HB, RPL15, ANKRD17, LARGE1
